Gene set: A-VN-1203-2004(H5N1)_Day4-10^2pfu_22074594_GSE33263
Species: Homo sapiens
Database: Harmonizome dataset GEO Signatures of Differentially Expressed Genes for Viral Infections
Study: GSE33263
Link: http://www.ncbi.nlm.nih.gov/geo/query/acc.cgi?acc=GSE33263
Set type: virus perturbation
Association: gene-virus associations by differential expression of gene following viral infection
Measurement: gene expression by microarray

Increased expression (300):
MC4R, CCDC125, VSIG10, SLC35B3, NOX3, CRHR2, LGMN, ADAM7, ZBTB48, SLFN12L, DCUN1D3, GP6, FAP, P4HA3, RNASEH1, PTTG1IP, ARL6, CTDSPL, TLX1, TNNI3K, DYSF, GDAP1, DDX52, CCDC40, FUT3,
TFAM, TGFBR1, SORT1, ACO1, MRPS17, SAR1A, AFF4, ATP2A3, KAT14, CLPTM1L, TRPM1, ZNF532, TCIRG1, KCNIP2, HSA251708, CRTC3, KRT14, CBFB, DCN, GATA3, TMEM60, HPCAL1, PDCL2, ZNF687, DIO3,
RADIL, MED18, ZNF492, PXMP2, ZNF543, GNAI2, AACS, GNB4, STXBP2, BDH1, LOC284244, UFC1, PCYT1B, TAFA5, CTXN2, RNF150, CYP3A5, DYRK1A, ZNF598, CLGN, CLCN2, RCAN1, PBX1, LGALS4, LHX2,
ISG20L2, GLIPR1L1, RBMS1, H4C15, PDE7B, SERPINB2, POLB, ING4, GLS, STXBP5L, EGFR, CLSTN1, FSAF1, RSAD2, CMTM8, EPHX2, CASKIN2, CDV3, DCLK3, HMGB2, TESK2, PLEKHG6, S100P, LOC100507388, YPEL5,
RRP1, CRYGD, RWDD1, GALNT1, STPG3, KLF7, TPP2, PSMA6, PUM3, FABP7, MRM2, RING1, PDIA6, CKAP4, NCS1, LOXL1, SAP130, UPP2, SERPINB13, INSM1, ACOX2, PI4K2A, MYO15A, USP10, NUP210L,
MYOT, ZDHHC6, PDP2, ABI3, METTL2A, MLH3, MSTO1, RIIAD1, ADHFE1, NCF2, MMP3, SLAMF6, CKMT2, NUP98, KIF5A, C1R, LRRC49, STX17, AP1S2, SPRR3, ARSI, BTBD17, IFNGR1, GGPS1, ATP6V1E1,
IL6, LHFPL6, THG1L, TBR1, LYN, PEX5, C9orf78, ARHGEF40, CENPVL1, BCL2L1, PPP1R9B, TMEM184A, VPS37C, LRRC43, PDE6B, PLCL2, MYCBP, BTN2A2, OR2B6, METTL14, NMI, THOC3, RFLNA, ZNF334, GJB3,
MRPS25, SLC39A6, OTULINL, ZMYND15, FLRT1, EOMES, ATP6AP1, EIF1AY, MRPS11, CCL20, FBH1, CYP26C1, DTNB, ZNF436-AS1, CD68, PAQR7, TMPRSS11B, DNAJC16, OLFM1, SPMIP5, IQSEC3, RPL35, LRP2BP, FCGR2B, NXPH1,
ZNF496, CPLANE2, HOXB7, CCDC47, LOC283861, ANGPT2, KRT19, ATP1A4, WNT8B, CSF2, DUSP15, RPL21, NKTR, RHOJ, STRN4, VCX2, SAMHD1, CCT5, ALX4, HOXC10, YY1, MFN2, PPP1R9A, SSX2, PNPT1,
ANKRD12, TPD52L1, SLC43A3, AREG, CPSF7, MEPCE, ADARB1, PLIN3, CRISP2, TLN1, RIOK1, PXN, RNF14, TEKT2, RASSF7, DPH2, CRYL1, MAD2L1, DCAF6, GTSE1, PTPN2, ENTPD7, ATP5PB, PHLDA2, ZNF692,
C8orf33, LOX, EIF4G1, PAPOLG, HAPLN1, ACAA1, FRS2, HBP1, MRPL46, PARL, TOE1, TMEM14B, ZFP3, MORN3, CIAO2A, POLR2C, CD180, MED30, NUBP1, MITD1, TIMP4, DCTN6, ANXA9, IRAG2, TYR,
C3AR1, COQ10A, RPSAP52, POU5F1P3, PIGG, HRH3, XPO6, PLD6, MAOA, UROS, GAS6, TLNRD1, SLC26A5, SERPINA3, PADI6, PAX4, ADAM10, CPD, TBCCD1, RPS29, NRDE2, CCNK, C1orf210, FGF14, SAMD11

Decreased expression (300):
CGA, HDDC2, PFN3, BPIFC, C1QTNF9B, ARFGAP2, IGFBP6, GNE, ADRA1A, PSMC3IP, PATL2, CPNE4, GATAD2A, NUFIP2, CFAP126, RPL14, GINS1, ST6GALNAC2, PRPF6, MPV17L, SPIC, IL5RA, BTNL9, ARHGAP24, SACM1L,
EPHX1, PCBP3, MUM1, EXOG, SETD3, ZDHHC23, ACTRT2, RFX7, SIDT2, ELOVL5, MX2, GBA1, ITGB2-AS1, C17orf75, CALR, LOC100130051, TM2D1, GPX2, CDCA7, TMIGD1, RTN4RL1, FGF3, USP27X, BOLA1, C9orf57,
ZNF827, OR1I1, SPRR1A, SLC6A16, H4C2, ZNF644, SMYD5, HTRA1, RP1, PARD6A, INPP5F, TMEM91, ZNF655, ADGRG2, RPLP1, LINC00115, ATP2B4, PPP1R3F, DOCK6, FRMD7, ZNF235, RNASEK, MUC15, NDUFB2-AS1, ZBTB25,
ISG15, MAST1, MMD, ITGA11, RPL30, THBS2, ERP44, CSHL1, TNFSF9, RBM14, LGALS9B, SORL1, FHL2, KRTAP9-3, MMACHC, ZNF674, NALCN, OGN, RPL26, GK5, YWHAH, KLK7, QRICH2, ADAD1, PCM1,
RDH8, ADGRE2, ZIK1, MECR, HCCS, RPL13AP3, SFT2D1, TASP1, AMBN, AMD1, AADAT, ROBO1, PKIA, VPS26B, GLCCI1, OTOF, CCK, FAM24A, IL10RA, KBTBD6, STAC3, CABLES2, BEND7, NTPCR, LIN7A,
GLIS1, PAN3, PXDN, IFT70A, PCNX1, GRSF1, SLC10A4, RDH14, DAPK3, PCED1A, YIPF2, ZNF93, LOC440149, GALNT6, CCHCR1, GNB1, KIF13A, GLT6D1, NCKAP5, PDHX, CDH19, HSD17B1, CLEC12B, TMEM89, DNAJC14,
THRSP, ADSL, JCHAIN, WRN, HCK, CCT8L2, SAMD4A, MYEF2, SMN1, C1orf216, C1QTNF4, TMEM179, NPAS1, MIA2, IAPP, MIR646HG, UBQLN3, EVI5L, UBE2R2, LAMP2, UHMK1, CSDE1, TARDBP, SEMA6B, TIAL1,
ANGPTL4, FKBP3, GLS2, LCE1A, CYP2F1, TMPRSS3, CMTM1, LXN, PANX3, TRMT2B, SKIC8, VEGFB, DRD5, DYNLL1, KLHDC8B, LYSMD3, SASH3, ATL3, DDX47, ZNF621, CCNT2, RAB4A, ZNF48, GSG1L, RPS6KB2,
CD79A, ATP6V0E2, BTBD6, ANXA2, GALNS, ATP2C2, CCT7, MOGAT1, ZDHHC15, TCF7, CYB5D1, SCO2, DGKA, CASP1, GRM1, UBA6, GRAMD1A, IRAK4, MARCO, RBM28, FBXL19, DENR, MEOX2, SRM, TONSL,
GTF2F1, LRCH1, COQ6, MCOLN3, AMPD2, CD3G, HTR3C, PLXNB1, PPL, SDC2, DSG2, GTF2H3, CA8, SWI5, BRME1, GPR33, CTSO, CDC37L1, TIMM17B, FLVCR1, KLC4, TMEM9B, ZNF432, ATP6V0A2, HTR3A,
ZNF354B, SMARCD3, OSGIN1, HRAS, CCL4, HCFC1R1, ADNP, SLC2A11, TTC22, EGFL6, LNPEP, POM121L9P, VMA22, MYBBP1A, GOLIM4, NLGN4Y, HDX, KLHDC9, CAPN11, SP7, SLC25A4, ALOX12P2, ATXN3, LONRF1, TNPO3,
ZNF516, ARHGEF17, NAT2, BMP1, RAB34, NEMF, ZFP62, APOC3, STOML2, RPAP3, PPM1F, GPX5, SEZ6L, SPINK7, WWC2, PIAS3, BCL3, SCARB2, VWA1, RBMY1A1, CFAP107, SYNC, CYP4V2, SNAI1, MAN2A2
